Gene set: Oxabicycloheptene Sulfonate Recombination Antagonism GSE133941 2
Species: Homo sapiens
Database: Enrichr library RNAseq Automatic GEO Signatures Human
Study: GSE133941
Set type: genes differentially expressed between conditions of a GEO RNA-seq study

Up-regulated or higher (250):
SQSTM1, LTBR, CITED2, SMURF1, FTH1, FLNA, LITAF, HYOU1, AC240274.1, TSKU, MAFG, SLC38A2, NTMT1, RHBDD2, EDEM1, ABCC1, SLC39A14, EIF2AK3, EIF2S2, PKM, WARS1, CHD2, IARS1, TACSTD2, HMOX1,
PER2, SLC7A1, GAB2, HDLBP, JDP2, NADK, OSGIN1, KRT80, FNDC3B, GPT2, SRF, KRT17, EGR1, PALLD, WNT7B, TIPARP, KLHL5, MRPS6, PTP4A1, RUNX2, HSPA1B, CBX4, IGF1R, SLC39A7, RAB32,
EPHA2, STK40, OGT, MAFK, BCAR1, TPM4, SPIRE1, WLS, SRGAP1, ACTN4, CTPS1, ITGA2, SLC3A2, ST3GAL1, SEC14L1, ZYX, KDM6B, MGLL, MYADM, CYP1B1, SESN2, HES1, ATF3, MAP7D1, PRNP,
MYC, AMOTL2, G6PD, MYH9, TMEM120B, PHLPP2, ATF4, GARS1, WDR1, DUSP4, TANC2, PEDS1, SLC1A5, SEPTIN9, STX3, XPOT, ANKRD11, NEU1, LONP1, ACTB, GTPBP2, SLC25A25, MED13L, HMGA1, FAM107B,
EIF4EBP1, S1PR3, ASS1, ABCC3, SHMT2, CEMIP2, TRIM16, ATP1A1, EEF1A2, TNFRSF10B, CYP1A1, CD55, GDF15, MT2A, NOMO2, NFKB2, SPTBN1, TARS1, AJUBA, TSC22D2, DHCR24, AEN, INPPL1, DAPK3, LDHA,
SLC7A11, CLDN7, HSPA5, PTPRK, LRRC59, CARS1, TKT, SACK1G, FOSL2, EIF1, RNF41, ALDOA, STC2, PREX1, UBC, ATXN2L, MTHFD1L, NTN4, CAPN8, SAMD4A, ARHGAP21, CTSD, MARS1, CEBPB, NR4A1,
GPRC5A, MTHFD2, EEIG1, RAP2B, PCK2, VMP1, PPP1R15A, APP, DNMBP, RASD1, ACTN1, FKBP4, CHPF2, DNAJB1, PHLDA1, AMD1, AQP3, DDX21, YARS1, SLC6A9, UAP1L1, ACTG1, USP32, SIPA1L2, AREG,
KIAA0513, EEF2, LAMC1, IER3, RND3, GPAT3, ATP1B3, TXNRD1, ASNS, DDIT3, KLF4, RPN1, PYCR1, BHLHE40, TFE3, SAT1, EPAS1, TRIB3, BCL6, GNL3, TRAFD1, MAP1B, JUN, TNFRSF21, TNFRSF12A,
SLCO4A1, SALL4, BRD4, CEBPG, YBX1, CBS, HSPA8, PGPEP1, SEMA3B, MYL12A, ATP1B1, KLF6, TRIO, B4GALT5, ZNF598, SMAD3, IFRD1, PHGDH, RAPH1, SLC6A6, PTPRE, SPAG9, ETS2, PDLIM7, TRIB1,
DUSP1, SLC9A1, SARS1, NFKBIA, NFIL3, SLC7A5, TMPRSS2, TPCN1, LURAP1L, PFKP, DUSP16, ERRFI1, TRIM16L, RAB9A, NAB2, HSPA1A, PKN1, EEF1A1, SPRED2, NBPF1, GSPT1, AARS1, NPC1, VEGFA, AKR1C2

Down-regulated or lower (250):
LACC1, SLC35C1, WASH5P, PHF6, CCDC170, ZNF367, CLEC2D, RBM12B, H2AC6, ASPM, SLC39A6, ECHDC2, LANCL1, SIDT1, SYT1, CARF, RBBP8NL, GPER1, SLC4A10, ELAPOR1, NDUFA5, NUCKS1, SH3BGRL, MYO15B, SYTL4,
ZNF83, NUDT12, NCAM2, ARB2A, ST8SIA4, PLEKHF2, EMP2, DZIP3, CCNA2, MCCC2, NPHP3, SIM1, PBX1, HENMT1, CCDC159, ARFGEF1, ZNF117, IKZF2, ISOC1, POTEKP, CAPN9, FANCD2, MYORG, ZNF718, BMP5,
PLXDC2, ACKR3, PTGES3, RAB27B, TMEM64, ARL6IP1, FANCI, RP11-705C15.2, MKI67, FREM2, LIG1, RIF1, MOB4, ARPC5, ANLN, MIS18BP1, UGT2B15, SLC24A1, KIF11, PCMTD2, SASH1, NCKAP5, HELLS, CEP15, RAMP3,
SLC27A6, FAM111A, BBS10, KNTC1, CD24, IL1R1, CAV1, TPD52, HMGN3, MT-CO1, HMCN1, KRIT1, ARLN, CDH18, UHMK1, TMBIM4, TMEM106B, SYCP2, PRDX3, MMP16, BRIP1, GNPNAT1, CDK6, ATAD2, RRM2,
RBL2, TMEM164, WDHD1, NIPAL2, HMMR, HMGN2, H3-3A, NIPSNAP3A, ZC2HC1A, SLC2A10, ZNF33A, PFDN4, VPS52, LSM5, PCDH10, TTC5, ATP2A3, EVL, HEY2, IGFBP5, TRIQK, LMBR1, ESR1, PIK3R1, INTU,
RNF11, ALG10B, SRP9, DTWD2, ZNF185, POTEI, AGR3, ALDH3B2, GTF2A1, TRERF1, SLC25A40, IGSF3, BRCA2, MIPEP, MICU2, SUMO1, STMN1, BCAS1, CCDC125, APBB2, TOP2A, TMEM150C, IDI1, ZMYND8, SACK1B,
EML5, AKAP9, NUMA1, KRT8, HMGB2, MCM2, SEMA3D, GRIN1, ANP32E, UBA5, CCNE2, ANKRD50, CETN3, TCF19, FAM111B, CCDC191, POLR2J3, EMB, CBX5, ZWINT, CALML5, PROM2, ABHD2, PHC3, TRIM25,
STON1, PABIR2, CPNE3, TXNDC9, C2CD5, ANKRD36, NHLRC3, TMPO, STYX, KIF20B, SOX2, AHNAK, ERI2, TAF9B, DHFR, PRR15L, NCAPD2, EPHA7, KITLG, DEPDC1, RBMX, ZNF518A, KCNJ8, PLXND1, ADCY1,
PCDH7, LMNB1, KCNJ3, SCUBE2, CIP2A, GFRA1, ATP2B4, DCDC2, MAGED2, GMFB, NECAB1, DHTKD1, PCF11, MT-ND5, PPP1R3C, HMGB1, PKP1, UHRF1, MBNL3, RAB11A, DCPH1, SDHD, CNTRL, NRK, TBC1D9,
SYNJ2BP, CLEC3A, ADAMTS19, CPLANE1, SOCS2, CENPF, HNRNPD, POF1B, BCAS2, CAPN5, TGFB3, RNF32, SLC66A3, KRABD5, SMC4, MIMS2, DIAPH2, CDK1, TXNIP, SULF1, DLD, CENPE, DCK, NAPEPLD, NBN
